Organism: Homo sapiens
Source: Harmonizome dataset CMAP Signatures of Differentially Expressed Genes for Small Molecules
Set type: small molecule perturbation
Association: gene-small molecule associations by differential expression of gene following small molecule perturbation
Measurement: gene expression by microarray

Increased expression (98):
OR1G1, WDR55, SULT4A1, FHIT, DCN, KCNN2, PTK2B, TAL1, AADAC, APBB1, TSPAN32, BCL2, RPS14, TMEFF1, SCARF1, RAVER2, KCND3, MCF2L, ZMAT4, ANGPT1, GPRC5D, TNP2, CA5B, CLTA, HDGFL3,
LAIR1, WNT5B, KRT37, PDE3B, FCGR3B, RHEB, TFCP2L1, GAL3ST4, MTMR3, HFE, PNPLA3, CYTH4, ARID4B, BCL2L11, SOCS3, SIT1, DCTN2, CREBZF, GIMAP6, DNAJC16, OLR1, ATXN7L1, TNIK, MAGEA12, SAFB,
PPP4R4, PDCD2, MEFV, AJAP1, RND1, MSX2, DYNC1LI2, TM6SF1, DTNA, DEPP1, RTN1, ATP6V0A1, IGHM, FMNL1, NCF4, COMT, ATP2B2, SGCG, MX2, SLC22A6, PNMA3, TRIM29, SERPINA7, TLK1, AGPAT4,
CLSTN3, BMP10, BAZ2A, PKP4, SLC66A1, TGM2, THBD, IL36A, WTAP, CYRIB, GZMK, COL5A1, CEP41, SLC2A1, ATP10A, PRKG1, GLRA1, ICOSLG, DHRS7, MORN1, NCAN, SMAD6, BGN

Decreased expression (99):
ALOX12 ANXA2P1 ARID3B AXIN1 C22orf46P CAPN15 CBX8 CCDC198 CCL2 CD68 CD82 CGREF1 CIDEB CLN6 CLUHP3 CMKLR2 CPNE7 CPPED1 CPSF7 CRYBB2P1 CXCL3 CYP39A1 DDX54 DGCR11 ERN2
EYA3 FGF23 FRMPD1 GLS2 GMIP GRM4 GRTP1 GUSBP3 H1-6 H2BC15 H3C8 HAMP HERC3 IL36RN IQSEC2 IREB2 IRF2BP1 KANSL3 KDM8 KLF13 LIME1 LLPH LOC100287590 LPAR4 LRRC61
LTC4S MATN3 MAZ ME3 MTSS2 MYL9 NACA2 NOTCH4 OR2F1 PDE6C POMT2 PPDPF PRB3 PRELID3A PRICKLE3 PRM2 RAB36 RAB3IL1 RAPGEFL1 RAPSN RNF126P1 S100A3 SBNO2 SCML2 SEMA4D
SLC16A6 SLC44A1 SLC5A2 SLC9A2 SMPD2 SPTBN2 SSBP3 ST6GALNAC2 TAB1 TASL TBC1D22B TFAP4 TIGD6 TLN1 TMEM212 TRMT9B TRPV6 TSNAXIP1 VEGFB WNT1 ZFHX3 ZNF358 ZNF580 ZYX

Gene set: 7-aminocephalosporanic acid-4242
